# Genes Down-Regulated In Expression In Forebrain Of 11 Wk SCA1 Spinocerebellar Ataxia 1 Mice GSE2867

Organism: Homo sapiens
Source: Enrichr library HDSigDB Human 2021
Set type: gene signatures collected for Huntington's disease research
Resource: https://www.hdinhd.org/

Genes (316):
ABHD6, ACAA1, ACTA1, ADARB1, ADCY9, ADORA1, AGFG1, AGO2, ALCAM, ALOX12B, ANKRD33B, APC, AQP4, ARC, ARHGAP5, ARHGEF25, ARPP19, ARPP21, ASH1L, ATF2, ATP2A2, ATP2B2, ATRX, AUTS2, B3GALT1,
BAIAP2, BBLN, BCR, BDNF, BECN1, BHLHE40, BMP1, BRD4, BZW1, CACNA2D1, CACNB4, CAMK1D, CAMK2A, CAMK4, CAMKK2, CATSPERZ, CCKBR, CCL21, CCL27, CCN2, CCND2, CCNG1, CCNH, CDADC1, CDKN1A,
CEACAM21, CERT1, CHD4, CHN1, CHST11, CNNM1, COCH, COL19A1, COMT, CPD, CREB1, CRIM1, CRYAB, CSMD1, CSNK2A1, CSNK2A3, CX3CR1, CXCL12, CXCL14, CXXC5, CYFIP2, DBP, DCLK1, DDIT4L, DDX6,
DGKZ, DIO2, DNAJC21, DOC2A, DUSP1, DUSP6, DUSP7, EDNRB, EFHD2, EGR2, ENC1, ENTPD7, EPHA4, EPOP, EVI5, FAM43A, FAM81A, FAR1, FBXO32, FBXW7, FEZF2, FGF13, FGFR1OP2, FMR1, FRMD6,
FST, FUT9, GABRB2, GABRB3, GABRD, GAD1, GFRA2, GLUL, GMFB, GNG12, GP1BB, GPD1, GPR83, GPRC5B, GRIA3, GRIA4, GRIN2A, GUCY1A1, H2BC10, H2BC11, H2BC13, H2BC21, H2BC4, H2BC5, H2BC6,
H2BC7, H2BC8, HAPLN1, HBA1, HBA2, HCN1, HDLBP, HIPK3, HLF, HNRNPA3, HOMER1, HRH3, HSP90B1, HSP90B2P, HSPA1A, HSPA1B, ID2, IER5, IER5L, IGFBP4, IGFBP5, IGFBP6, IGHM, ITGAV, ITPKA,
ITPR1, JDP2, KALRN, KCNAB3, KCNB1, KCNC1, KCND2, KCNH1, KCNH7, KCNIP3, KCNQ5, KCTD1, KDM5A, KDM7A, KIF1C, KIF5C, KLF10, KLF7, LAMP5, LASP1, LINGO1, LPGAT1, LPL, LRRK2, MALAT1,
MAP1B, MAP2, MAP3K5, MAPK6, MAPK8, MARCKSL1, MAST3, MAU2, MBP, MED1, METRNL, MGLL, MTPN, MYH6, MYH7, MYL4, NAA15, NCAM2, NECTIN3, NET1, NETO1, NGEF, NLK, NPTXR, NR2C2,
NR3C1, NRIP1, OLFM1, PARM1, PCDH7, PCMTD1, PCP4, PDE1A, PDE7A, PDZRN3, PHACTR1, PIGA, PITPNC1, PLCB1, PLCB4, PLXNA2, PLXNC1, PLXND1, PPARGC1A, PPP1R1B, PRADC1, PRICKLE1, PRKACB, PRKCA, PRKCB,
PTEN, PTGS2, PTK2, PTN, PURB, QKI, R3HDM1, RAB3C, RABL6, RAPGEF4, RASD1, RASD2, RASGRF2, RASGRP1, RASL10A, RBP1, RCAN2, RELN, RGS4, RGS8, RILPL1, RIN1, ROCK2, RPH3A, RREB1,
RSPO1, SACS, SBNO1, SCN1A, SEC14L1, SECISBP2L, SEL1L, SEMA7A, SLC12A2, SLC1A2, SLC4A4, SMAD3, SMARCA4, SND1, SORCS3, SPCS3, SPRED1, SREK1, SRPK2, SSTR2, STARD10, STARD8, STAU2, STEEP1, SYNE1,
SYT1, TANC1, TBL1X, TBL1Y, TENM1, TESC, TFRC, TGS1, THOC2, THRSP, TLE1, TMEM132A, TMEM47, TNFRSF25, TNNC1, TPR, TRIB1, TRIM2, TRPC3, TSPAN5, TTC14, TTC39B, TWF2, TYRO3, UHMK1,
USP2, VAMP1, VIP, VWF, WFS1, WNK1, WWTR1, XPR1, ZBTB16, ZC3H15, ZDHHC14, ZEB2, ZFP91, ZFPM1, ZMYND8, ZNF451

Study: GSE2867
